Gene set: Tranilast-300 mg/kg in CMC-Rat-Heart-5d
Species: Rattus norvegicus
Database: Enrichr library DrugMatrix
Set type: genes differentially expressed in rat or human cells and tissues after a compound
Resource: https://ntp.niehs.nih.gov/drugmatrix/

Up-regulated or higher (284):
Acaa2, Acadvl, Acat1, Acly, Actn2, Adora3, Adprs, Agl, Auh, Aifm1, Anapc11, Anp32e, Anxa1, Aoc3, Aqp7, Arid2, Arl8b, Armc10, Asic3, Atp1b1, Atp5f1a, Atp5f1c, Atp5mc1, Atp5mc3, Atp6v1c1,
Baat, Bach1, Bag3, Baiap2, Banf1, Bcas2, Bgn, Bhlhe41, Bpnt1, Bzw1, C1qbp, Ca3, Cavin3, Ccdc47, Ccng1, Cd63, Cdo1, Ciapin1, Cidea, Cisd1, Clcn1, Clic5, Clp1, Clu, Coa5,
Col4a5, Col5a1, Col6a1, Col6a3, Commd8, Cox14, Cox8b, Cpne3, Cpt1a, Cryab, Csde1, Csrp3, Cul3, Cxcl12, Cyb5b, Cycs, Dab2ip, Dapk1, Dcn, Ddx27, Ddx50, Ddx6, Decr1, Dennd5a, Dgat2,
Dpf1, Dram2, Dus1l, Dusp2, Dusp7, Dync1li2, Ece1, Eef1b2, Eef1g, Ehd4, Eif3g, Eif5, Eln, Emc3, Esd, Etf1, Etfb, Fam162a, Fasn, Fcf1, Fech, Fgl2, Fh, Fhl1, Fitm2,
Fkbp1a, Fkbp5, Flna, Foxa3, Fundc1, Gadd45a, Gatad2b, Gbe1, Gda, Gdi2, Glul, Gnb1, Gpcpd1, Gpihbp1, Hadh, Hadhb, Hbs1l, Herpud1, HIAT1, Higd2a, Hipk1, Hmga2, Hmgn1, Hnrnpk, Id1,
Id3, Igfbp3, Igfbp6, Inhbe, Isg20l1, Itga7, Itgb1, Itm2c, Ivns1abp, Jup, Klc1, Klf9, Kmt5c, Kti12, Lgals1, Lgals3, Lmcd1, Lmod2, Lsm14a, Ltbp4, Lyve1, Mag, Mbtps1, Mdh2, Med1,
Mfap5, Mgp, Mrfap1, Mrps5, Myadm, Mypn, Napa, Ndufa3, Ndufaf8, Ndufb11, Ndufs2, Nedd4, Nexn, Nfib, Nisch, Nlgn2, Nnat, Npm1, Nr1d2, Pacsin3, Palm2akap2, Pcbp1, Pck1, Pcsk7, Pdk4,
Pdlim3, Pdlim5, Pdp1, Pecr, Pgap6, Pgm5, Pkig, Plcd1, Plekha1, Pmpca, Pnpla2, Pola2, Polr2i, Ppfibp1, Ppp1ca, Ppp1r18, Ppp1r3c, Ppp2cb, Prph, Psma1, Psma6, Psmd2, Psmd6, Ptgis, Ptgr1,
Ptp4a3, Ptpn11, Pts, Puf60, Pxmp2, Ramp2, Rapgef5, Rarres2, Rbbp7, Rbm8a, Rbpms, Rere, RGD1561181, Rin2, Rnase4, Rnasek, Rnf10, Rpl18, Rpl23, Rpl39, Rps8, Rraga, Rtl8a, S100a4, Sdhb,
Sdhd, Sec11a, Serp1, Sert1, Sesn1, Sf3b2, Sfr1, Sgcb, Slc25a4, Slc4a4, Slc6a18, Slc7a6, Slc7a9, Sln, Snw1, Sorbs2, Sparc, Sparcl1, Spsb1, Sptbn1, Srsf5, Stard7, Stat3, Suclg1, Dst,
Sumo3, Tacr1, Tagln, Tcp11l2, Tgm2, Thada, Timm17a, Timm23, Tmem126a, Tmem134, Tns1, Tpm2, Tpm4, Tpt1, Trim72, Trnt1, Tsc22d4, Tspan3, Ttn, Tubb4b, Txn1, Txnip, Ubl3, Ucp1, Uqcrh,
Usp2, Vdac2, Wbp2, Ybx3, Ypel3, Ywhag, Ywhah, Zdhhc4, Zfand6

Down-regulated or lower (316):
Nr0b2, Dstn, Hrc, Fblim1, Obscn, Uqcrc2, Rxrg, Rmi1, Ndufb8, Strn4, Nap1l4, Tmem223, Atf3, Man1c1, C1h19orf81, Rps17, Pkp2, Acsl1, Pkdcc, Dffa, Acadl, Sugp2, Eif4e, Vim, Trim35,
Ttc1, Ldhb, Vdac3, Ndufv2, Crat, Cox7a2l, Mrps16, Tmem38a, Ccdc141, Bola1, Pacsin2, Camk1, Ddi2, Lage3, Inha, Kdelr1, Smad5, Vegfb, Tnnt2, Trex1, Mlycd, Rpl10, Tie1, Timm13, Chkb,
Fos, Ak3, Rhoa, Dohh, Mavs, Eif4a1, Lamb2, Rps19, Mrpl9, Rabl6, Idh3g, LOC690109, Depp1, Urod, Bckdhb, Ldha, Lrrc4b, Rpl29, Hopx, Kmt5a, Urgcp, Slain2, Hibadh, Cd36, Tbca,
Doc2g, Tyrobp, Wsb2, Ndufb10, Rab12, Atp5po, Rps15, Gpc1, Dusp3, Cops2, Fahd2a, Ibsp, Gclm, Pdk1, Alpk3, Exosc4, Fbxw5, Cpt2, Sltm, Tle5, Emc10, Mpst, Fzd5, Hspb7, Alkbh3,
Ndrg4, Atp2b1, Scn1b, Echs1, Hspb8, Araf, Coq3, Mfn2, Cpt1b, Sdcbp, Mgat3, Grpel1, Use1, Cabcoco1, Map1a, Ctnnal1, Cs, Fth1, Penk, Ckm, Akr1b1, Vegfa, Myadml2, Shank3, Tpm1,
Mpc1, Htra3, Tspan12, Kiaa1191, Ttc19, Ctbp1, Mybpc3, Vps29, Abra, Tmem82, Pfkm, Guk1, Isoc2b, Ppif, Snrnp27, Gadd45gip1, Sub1, Dcxr, Ap1s2, Pnrc1, Ldhal1, Acyp1, Mims1, Retreg1, Mccc1,
Arhgap21, Ltap1, Micos10, Kgd4, Rcan2, Cdadc1, Mrpl17, Pfdn1, Ntmt1, Slc4a3, Mlip, Ndufaf3, Adprhl1, Dnaaf9, Slc12a7, Acot13, Cox6a2, Mrps23, Hipk2, Raly, Mmp15, Arf5, Phlda3, Eif4g2, Acads,
Retsat, Btf3, Nnt, Hmgn3, Pabir1, Rrad, Tmem65, Hspe1, Ergic1, Ndufb5, Rab11a, Kmt2b, Rps3a, Hspa8, Mrpl27, Bola3, Fitm1, Tfam, Phospho1, Atp5pb, Mcrip2, Timm10, Pccb, Wdr13, Tnni3,
Msl3, Pgam1, Bri3, Slc48a1, Gmpr, Acadm, Aldh6a1, Jtb, Arl6ip5, Swi5, Nek7, Pcca, Ola1, Bmal1, Nsa2, Cops6, Slc25a20, Isca1, Ndufs6, Smim7, Sdf4, Slc6a8, Fhl2, Pfdn5, Spink8,
Strip1, Me3, LOC100910558, Cd74, Tarbp2, Rbis, Pln, Cox7b, Cavin2, Chchd3, Bsg, Afg3l2, Pdia3, Rps6, Acta1, Prkar1a, Atp5mc2, Phb2, Eef2, Dyrk2, Ppp1cb, Pgp, Tuba1b, Csrp1, Mrpl11,
Mapk8ip1, Ugp2, Samm50, Tmem256, Rpl6, Xirp1, Sh3bgr, Inpp5a, Dmac2, Cope, Tmem14c, Rpsa, Akt1, Ybx1, Tmem41a, Tnni3k, Psme1, Mrpl15, Txndc15, Hprt1, Slc35f5, Spop, Psme4, Got2, Dnajc15,
Casq2, Pklr, Mtus1, Cavin1, Dhrs11, Trappc2l, Efr3a, Nomo1, Myl3, Psmb7, Macroh2a1, Hhatl, Myh9, Fxr2, Cox5a, Miga2, Rps10, Alas1, Dhdds, Polr2f, Gja1, Dnpep, Ndufa10l1, Tsc22d1, Pdk2,
Fabp4, Dsp, Ankrd10, Macrod1, Selenof, Btbd1, Nme2, Stx17, Ehd2, Akt2, Cops9, Serpinh1, Ndufb7, Rack1, Gstp1, Npepl1
